Organism: Homo sapiens
Source: Harmonizome dataset Tahoe Therapeutics Tahoe 100M Perturbation Atlas
Set type: drug perturbation
Association: gene-drug perturbation associations by differential expression of gene following drug perturbation
Measurement: gene expression by RNA-seq

Increased expression (100):
- MYH9 (myosin heavy chain 9)
- MYO10 (myosin X)
- CD44 (CD44 molecule (IN blood group))
- MAP4K4 (mitogen-activated protein kinase kinase kinase kinase 4)
- HIVEP2 (HIVEP zinc finger 2)
- AHNAK (AHNAK nucleoprotein)
- ASPH (aspartate beta-hydroxylase)
- GLIS3 (GLIS family zinc finger 3)
- EEF2 (eukaryotic translation elongation factor 2)
- PDE3A (phosphodiesterase 3A)
- AKAP12 (A-kinase anchoring protein 12)
- NOTCH2 (notch receptor 2)
- PCBP2 (poly(rC) binding protein 2)
- RPL3 (ribosomal protein L3)
- PPFIBP1 (PPFIB scaffold protein 1)
- PALM2AKAP2 (PALM2 and AKAP2 fusion)
- HSPA8 (heat shock protein family A (Hsp70) member 8)
- HSP90AA1 (heat shock protein 90 alpha family class A member 1)
- LOX (lysyl oxidase)
- POTEF (POTE ankyrin domain family member F)
- MCL1 (MCL1 apoptosis regulator, BCL2 family member)
- STC1 (stanniocalcin 1)
- APLP2 (amyloid beta precursor like protein 2)
- MT2A (metallothionein 2A)
- MMP2 (matrix metallopeptidase 2)
- SMAD3 (SMAD family member 3)
- EDIL3 (EGF like and discoidin domains 3)
- ENO1 (enolase 1)
- ZSWIM6 (zinc finger SWIM-type containing 6)
- MSN (moesin)
- HIPK2 (homeodomain interacting protein kinase 2)
- APP (amyloid beta precursor protein)
- LAMC1 (laminin subunit gamma 1)
- HSP90AB1 (heat shock protein 90 alpha family class B member 1)
- NFE2L1 (NFE2 like bZIP transcription factor 1)
- NPM1 (nucleophosmin 1)
- EGFR (epidermal growth factor receptor)
- HNRNPA1 (heterogeneous nuclear ribonucleoprotein A1)
- SGIP1 (SH3GL interacting endocytic adaptor 1)
- TIMP1 (TIMP metallopeptidase inhibitor 1)
- ATP2B4 (ATPase plasma membrane Ca2+ transporting 4)
- EIF4B (eukaryotic translation initiation factor 4B)
- HMGA2 (high mobility group AT-hook 2)
- EIF4A1 (eukaryotic translation initiation factor 4A1)
- BNIP3 (BCL2 interacting protein 3)
- TLN1 (talin 1)
- COL4A1 (collagen type IV alpha 1 chain)
- ARHGAP22 (Rho GTPase activating protein 22)
- C1D (C1D nuclear receptor corepressor)
- EIF4G2 (eukaryotic translation initiation factor 4 gamma 2)
- MAGI2 (membrane associated guanylate kinase, WW and PDZ domain containing 2)
- INTS6 (integrator complex subunit 6)
- MYL6 (myosin light chain 6)
- VEGFA (vascular endothelial growth factor A)
- SFPQ (splicing factor proline and glutamine rich)
- GFPT2 (glutamine--fructose-6-phosphate transaminase 2)
- DNAJC5 (DnaJ heat shock protein family (Hsp40) member C5)
- SPRED2 (sprouty related EVH1 domain containing 2)
- CEMIP (cell migration inducing hyaluronidase 1)
- AGO2 (argonaute RISC catalytic component 2)
- PICALM (phosphatidylinositol binding clathrin assembly protein)
- PPP1R15A (protein phosphatase 1 regulatory subunit 15A)
- SAMD4A (sterile alpha motif domain containing 4A)
- ETS1 (ETS proto-oncogene 1, transcription factor)
- AMOTL1 (angiomotin like 1)
- SLC4A7 (solute carrier family 4 member 7)
- SPRED1 (sprouty related EVH1 domain containing 1)
- ITGAV (integrin subunit alpha V)
- COL27A1 (collagen type XXVII alpha 1 chain)
- CYTH3 (cytohesin 3)
- JAG1 (jagged canonical Notch ligand 1)
- TNIP1 (TNFAIP3 interacting protein 1)
- PRICKLE2 (prickle planar cell polarity protein 2)
- ARHGAP31 (Rho GTPase activating protein 31)
- RFX8 (regulatory factor X8)
- MACF1 (microtubule actin crosslinking factor 1)
- WLS (Wnt ligand secretion mediator)
- WWTR1 (WW domain containing transcription regulator 1)
- PRKAR1A (protein kinase cAMP-dependent type I regulatory subunit alpha)
- FSTL1 (follistatin like 1)
- RPL4 (ribosomal protein L4)
- DIP2C (DIP2 acetate--CoA ligase C (putative))
- COL3A1 (collagen type III alpha 1 chain)
- HBEGF (heparin binding EGF like growth factor)
- RCOR1 (REST corepressor 1)
- SHANK2 (SH3 and multiple ankyrin repeat domains 2)
- SET (SET nuclear proto-oncogene)
- TSPYL2 (TSPY like 2)
- SRRM2 (serine/arginine repetitive matrix 2)
- MAPKAPK2 (MAPK activated protein kinase 2)
- TNS1 (tensin 1)
- ITGA11 (integrin subunit alpha 11)
- SLIT2 (slit guidance ligand 2)
- PLEC (plectin)
- NAV1 (neuron navigator 1)
- GPATCH2L (G-patch domain containing 2 like)
- ETV3 (ETS variant transcription factor 3)
- THBS2 (thrombospondin 2)
- SPTBN1 (spectrin beta, non-erythrocytic 1)
- IMMP2L (inner mitochondrial membrane peptidase subunit 2)

Decreased expression (100):
- HSPA5 (heat shock protein family A (Hsp70) member 5)
- VIM (vimentin)
- GAPDH (glyceraldehyde-3-phosphate dehydrogenase)
- HSP90B1 (heat shock protein 90 beta family member 1)
- COL1A1 (collagen type I alpha 1 chain)
- TMSB10 (thymosin beta 10)
- HLA-B (major histocompatibility complex, class I, B)
- ADAMTS6 (ADAM metallopeptidase with thrombospondin type 1 motif 6)
- NDRG1 (N-myc downstream regulated 1)
- GREM1 (gremlin 1, DAN family BMP antagonist)
- ELL2 (elongation factor for RNA polymerase II 2)
- GBE1 (1,4-alpha-glucan branching enzyme 1)
- MMP1 (matrix metallopeptidase 1)
- PAPPA (pappalysin 1)
- RPS6 (ribosomal protein S6)
- TPT1 (tumor protein, translationally-controlled 1)
- TGFBI (transforming growth factor beta induced)
- ERO1A (endoplasmic reticulum oxidoreductase 1 alpha)
- FTL (ferritin light chain)
- RPL34 (ribosomal protein L34)
- TPM4 (tropomyosin 4)
- EMP1 (epithelial membrane protein 1)
- CAVIN1 (caveolae associated protein 1)
- TM4SF1 (transmembrane 4 L six family member 1)
- PDE4D (phosphodiesterase 4D)
- RPL35A (ribosomal protein L35a)
- GOLGA4 (golgin A4)
- IER3 (immediate early response 3)
- CANX (calnexin)
- PTMA (prothymosin alpha)
- LMAN1 (lectin, mannose binding 1)
- WSB1 (WD repeat and SOCS box containing 1)
- PRKG1 (protein kinase cGMP-dependent 1)
- COL6A1 (collagen type VI alpha 1 chain)
- AP3B1 (adaptor related protein complex 3 subunit beta 1)
- ABI3BP (ABI family member 3 binding protein)
- MMP12 (matrix metallopeptidase 12)
- PDIA3 (protein disulfide isomerase family A member 3)
- S100A6 (S100 calcium binding protein A6)
- RAB1A (RAB1A, member RAS oncogene family)
- REV3L (REV3 like, DNA directed polymerase zeta catalytic subunit)
- NAMPT (nicotinamide phosphoribosyltransferase)
- RRBP1 (ribosome binding protein 1)
- CALD1 (caldesmon 1)
- SEC31A (SEC31 homolog A, COPII component)
- ADGRB3 (adhesion G protein-coupled receptor B3)
- COL6A2 (collagen type VI alpha 2 chain)
- RPS24 (ribosomal protein S24)
- HDLBP (high density lipoprotein binding protein)
- CXCL8 (C-X-C motif chemokine ligand 8)
- TFPI2 (tissue factor pathway inhibitor 2)
- TTC3 (tetratricopeptide repeat domain 3)
- LOC112694756 (uncharaterized LOC112694756)
- KCNMA1 (potassium calcium-activated channel subfamily M alpha 1)
- RPLP1 (ribosomal protein lateral stalk subunit P1)
- ARPC2 (actin related protein 2/3 complex subunit 2)
- TRIO (trio Rho guanine nucleotide exchange factor)
- CLTC (clathrin heavy chain)
- ZCCHC7 (zinc finger CCHC-type containing 7)
- OXR1 (oxidation resistance 1)
- OSMR (oncostatin M receptor)
- PGK1 (phosphoglycerate kinase 1)
- COL1A2 (collagen type I alpha 2 chain)
- NBEAL1 (neurobeachin like 1)
- KDM3A (lysine demethylase 3A)
- ANXA2 (annexin A2)
- FNDC3B (fibronectin type III domain containing 3B)
- MAP4 (microtubule associated protein 4)
- LGALS1 (galectin 1)
- SQSTM1 (sequestosome 1)
- H1-0 (H1.0 linker histone)
- SEC24D (SEC24 homolog D, COPII component)
- PPIB (peptidylprolyl isomerase B)
- SEPTIN11 (septin 11)
- ROBO2 (roundabout guidance receptor 2)
- GNAS (GNAS complex locus)
- MARCKS (myristoylated alanine rich protein kinase C substrate)
- RPS8 (ribosomal protein S8)
- HM13 (histocompatibility minor 13)
- VDAC1 (voltage dependent anion channel 1)
- ATP1B3 (ATPase Na+/K+ transporting subunit beta 3)
- WDR45B (WD repeat domain 45B)
- NGLY1 (N-glycanase 1)
- SETD5 (SET domain containing 5)
- LCORL (ligand dependent nuclear receptor corepressor like)
- RAI14 (retinoic acid induced 14)
- S100A9 (S100 calcium binding protein A9)
- MORF4L2 (mortality factor 4 like 2)
- RPL38 (ribosomal protein L38)
- ASAP1 (ArfGAP with SH3 domain, ankyrin repeat and PH domain 1)
- UACA (uveal autoantigen with coiled-coil domains and ankyrin repeats)
- SBF2 (SET binding factor 2)
- TRAM1 (translocation associated membrane protein 1)
- CLINT1 (clathrin interactor 1)
- TMEM158 (transmembrane protein 158)
- GARS1 (glycyl-tRNA synthetase 1)
- MDM2 (MDM2 proto-oncogene)
- ADM (adrenomedullin)
- ARHGAP21 (Rho GTPase activating protein 21)
- TMEM263 (transmembrane protein 263)

Set: ETC-206_hTERT-HPNE
ETC-206 perturbation in hTERT-HPNE cell line (Tahoe Therapeutics)
